# Tripelennamine

Organism: Homo sapiens
Source: Enrichr library LINCS L1000 Chem Pert Consensus Sigs
Set type: genes differentially expressed after treatment with a drug or compound
Resource: https://maayanlab.cloud/sigcom-lincs/#/Download

Up-regulated or higher (248):
ABCG2, ACAA2, ADIRF, AFP, AGT, ALB, ALG8, AMDHD2, ANPEP, APOA1, APOA2, APOB, APOH, AQP3, ARHGAP15, ASH2L, ATP2B1, ATP5MC1, ATP5MC2, BBOX1, BEX1, BMPR1A, BST2, BTG3, C3,
CA4, CAP2, CAST, CCL2, CDCA4, CES2, CHD7, CHODL, CHST2, CLCA4, CLNS1A, CLU, CNTNAP2, COL5A2, COL6A2, COL9A3, CRABP2, CRNN, CSNK2B, CTNNBL1, CXADR, CYP1A1, CYP4B1, CYREN, DCK,
DCPH1, DDX56, DEFA5, DEK, DHRS11, DTL, EDN3, EFNB3, ELF1, ELOVL2, ENPP2, ENTPD1, EPHA3, ERAP1, ERGIC3, FABP5, FBLN1, FCGBP, FEZ2, FGA, FGB, FGFR3, FGFR4, FGG, FIS1,
FKBP11, FOLR1, FOXF2, FXYD5, GALC, GAP43, GCHFR, GGH, GINS2, GLDC, GNG11, GPR37, GPRC5A, GPX3, GTPBP8, GUCA2A, HELLS, HK2, ID1, IDE, IFIT3, IFITM1, IFITM2, IKBKE, IPO5,
ISYNA1, IVL, KCNF1, KIAA0232, KLK7, KPNA3, KRT1, KRT16, KRT17, LAGE3, LAMC1, LANCL2, LAPTM4B, LDB2, LEF1, LGALS2, LMO2, LRP8, LRRC17, LY6D, LYPD1, LYPLA1, MAGEA3, MAGEA6, MAP2K5,
MAPK6, MBOAT7, MDFIC, MDK, MEP1A, MFAP4, MGP, MICALL1, MLH1, MMP11, MRC2, MRPL23, MRPL57, MRPS16, MRTO4, MSLN, MT2A, MUC16, NCOA2, NEFH, NEK3, NELFCD, NELL2, NR2F6, NRN1,
NXN, OPN3, PBLD, PBX1, PCLAF, PCNA, PDE8B, PEG10, PER2, PHACTR2, PHTF2, PI3, PKIA, PLAAT1, PLAT, PLCG1, PLEKHF2, PLK2, PLPPR3, POLE2, POSTN, POU2AF1, PPL, PPRC1, PRDX6,
PRKAR2B, PTGDS, PTX3, PUDP, RAB4A, RARRES1, RBM3, RBP1, REG1A, RNF128, RNF6, ROBO1, RPN2, RRAS2, RRP12, RRS1, RSL1D1, S100A7, S100A8, S100A9, SCAND1, SCML1, SELENBP1, SEMA3B, SEPHS1,
SERPINA1, SERPINB1, SERPINB3, SLC16A1, SLC25A13, SLC2A3, SLC75A1, SLPI, SLURP1, SMARCD3, SMC1A, SMCHD1, SMYD2, SNUPN, SOCS2, SPINK1, SPRR1A, SPRY2, SRI, SRM, SSR4, SST, STK24, SUB1, SUPT20H,
SYNGR3, TALDO1, TFPI, TFRC, TGIF2, TIMM8B, TM4SF1, TMEM243, TMT1A, TRIP6, TSNAX, UBA2, UBE2J1, UBL4A, UBR7, VAMP5, VPS28, VSNL1, WASHC4, WIF1, WNT5A, ZIC1, ZNF185

Down-regulated or lower (245):
ACKR3, ACO1, ACSL1, ADAM28, AGR2, AGTR1, ALCAM, ALDH2, ALDH6A1, ALDH8A1, ANO1, ANXA10, ANXA6, AOC1, APOD, AQP1, ARMCX1, ARPP19, ARPP21, ASCL1, ATP8B1, AZGP1, BAD, BCR, BIK,
BSPRY, C1QA, C1QB, C1RL, CACNB2, CADPS2, CALCOCO1, CASP2, CBX6, CCL18, CD1E, CD34, CD84, CD9, CDC25B, CDC42EP3, CDR2L, CEACAM5, CEACAM6, CEACAM8, CHAC1, CHIC2, CHORDC1, CHRNA3, CILP,
CLDN3, CLDN7, CLIC4, CNN1, COL10A1, COMP, COPS7A, CPT1A, CREB3L1, CSF2, CSRP1, CST7, CXCL1, CXCL3, CXCL5, CXCL6, CYP2A6, DAAM2, DAB2, DDIT4, DEFA4, DEPTOR, DOCK4, DPYSL2, DPYSL3,
EHF, EIF5A, ENGASE, ENO2, ENPP4, EPB41L4B, EPCAM, EPYC, ESRP1, ETNPPL, EXPH5, FABP4, FADS2, FBP1, FCGR2B, FERMT2, FLNA, FNBP1, FOSL2, FPGS, FYB1, G0S2, G3BP1, GABRP, GAL,
GOLPH3L, GOLT1B, GPNMB, GREM1, GRIA2, GSDMB, GUCY1A1, HLA-A, HLA-DQA1, HMG20B, HMGCS2, HPGD, HS3ST1, HSD17B6, HSPA2, IDO1, IGF1, IGFBP4, IKZF1, IL1R1, INHBA, INPP5A, INSM1, INSR, INTS13,
IRF6, IRF8, ITGA5, ITGA6, ITGAM, JMJD6, KDELR3, KIT, KLF9, KLHL21, KLHL24, KYNU, LAMC2, LEFTY1, LGALS1, LPIN1, LTF, MACROD1, MAN1A1, MAP3K5, MAP7, MARF1, MFAP3L, MFAP5, MGLL,
MLPH, MLXIP, MMP13, MMP3, MMP7, MN1, MPO, MS4A4A, MSX1, MXRA7, MYH11, MYO1D, MYO1F, MYO6, NACC2, NANS, NAV2, NDFIP1, NDRG1, NDUFV1, NEBL, NFATC3, NKG7, NKX3-1, NTRK2,
NUPR1, OGT, PAM, PARP8, PCSK1, PHKA1, PIK3IP1, PIP, PKP2, PLA2G2A, PLA2G7, PLAU, POLR2K, PRG2, PRKACB, PROM1, PRPF4, PRUNE2, PYGB, RAB40B, RABAC1, RAP1GAP2, REPS2, RET, RHOB,
RPS6KA2, S100A12, S100A6, SAT1, SC5D, SCNN1A, SDC3, SDCBP, SELE, SFRP4, SHB, SIDT1, SLC12A2, SLC1A4, SLC7A5, SLCO1B3, SMTN, SOD2, SORL1, SPOCK1, SRC, SULF1, SYNM, TARP, TBC1D16,
TCIM, TCN1, TENT5A, TLE1, TMEM63A, TNFAIP2, TNFAIP6, TNFRSF21, TPBG, TPSAB1, TPSB2, TSPYL5, TXN, VAMP1, VAT1, VCAM1, VNN1, WFDC1, XYLT1, ZDHHC6
